# GSE199606_3_v_7_csf2_mouse

Organism: Mus musculus (genes given as human orthologs)
Source: Harmonizome dataset RummaGEO Gene Perturbation Signatures
Set type: gene perturbation
Association: gene-gene perturbation associations by differential expression of genes across RNA-seq samples from NCBI GEO
Measurement: gene expression by RNA-seq

wt 0h lung sex female strain c57bl/6n untreated time (h) 0 wild type cells vs ko 4h lung sex female strain c57bl/6n treated ricin time (h) 4 csf2ra / cells (RummaGEO, )

Increased expression (29):
- TRPM6 (transient receptor potential cation channel subfamily M member 6)
- FZD5 (frizzled class receptor 5)
- UPF2 (UPF2 regulator of nonsense mediated mRNA decay)
- ZNF654 (zinc finger protein 654)
- PSMD11 (proteasome 26S subunit, non-ATPase 11)
- CIRSR (corepressor of RBPJ and splicing regulator)
- CUL1 (cullin 1)
- TMEM140 (transmembrane protein 140)
- PAOX (polyamine oxidase)
- ITGB6 (integrin subunit beta 6)
- GADD45B (growth arrest and DNA damage inducible beta)
- MINDY1 (MINDY lysine 48 deubiquitinase 1)
- CDADC1 (cytidine and dCMP deaminase domain containing 1)
- BEND7 (BEN domain containing 7)
- TMEM37 (transmembrane protein 37)
- CPEB4 (cytoplasmic polyadenylation element binding protein 4)
- TOR3A (torsin family 3 member A)
- SLC12A2 (solute carrier family 12 member 2)
- SERINC3 (serine incorporator 3)
- MCTP1 (multiple C2 and transmembrane domain containing 1)
- PLCB4 (phospholipase C beta 4)
- ABTB1 (ankyrin repeat and BTB domain containing 1)
- PTBP2 (polypyrimidine tract binding protein 2)
- AVL9 (AVL9 cell migration associated)
- MYO3B (myosin IIIB)
- PDPN (podoplanin)
- INPP5K (inositol polyphosphate-5-phosphatase K)
- SULT1A1 (sulfotransferase family 1A member 1)
- NUCLEOLIN (nucleolin multifunctional protein)

Decreased expression (73):
- CARD11 (caspase recruitment domain family member 11)
- CEBPB (CCAAT enhancer binding protein beta)
- PNPLA5 (patatin like domain 5, triacylglycerol lipase)
- TMEM233 (transmembrane protein 233)
- EVI5L (ecotropic viral integration site 5 like)
- CCND3 (cyclin D3)
- PLA2G15 (phospholipase A2 group XV)
- SLC27A3 (solute carrier family 27 member 3)
- B4GALT2 (beta-1,4-galactosyltransferase 2)
- GJA5 (gap junction protein alpha 5)
- DENND2A (DENN domain containing 2A)
- TCF15 (transcription factor 15)
- HLX (H2.0 like homeobox)
- KIAA1958 (KIAA1958)
- CDH13 (cadherin 13)
- UNC119 (unc-119 lipid binding chaperone)
- CAMK1 (calcium/calmodulin dependent protein kinase I)
- IL18 (interleukin 18)
- SPNS2 (SPNS lysolipid transporter 2, sphingosine-1-phosphate)
- VSTM2A (V-set and transmembrane domain containing 2A)
- SOX17 (SRY-box transcription factor 17)
- NREP (neuronal regeneration related protein)
- TMEM221 (transmembrane protein 221)
- MID1IP1 (MID1 interacting protein 1)
- GFRA2 (GDNF family receptor alpha 2)
- POFUT2 (protein O-fucosyltransferase 2)
- MEX3D (mex-3 RNA binding family member D)
- B3GNT9 (UDP-GlcNAc:betaGal beta-1,3-N-acetylglucosaminyltransferase 9)
- NDUFS7 (NADH:ubiquinone oxidoreductase core subunit S7)
- PLAC9 (placenta associated 9)
- TMEM254 (transmembrane protein 254)
- ADAMTS1 (ADAM metallopeptidase with thrombospondin type 1 motif 1)
- RAB4A (RAB4A, member RAS oncogene family)
- OAZ1 (ornithine decarboxylase antizyme 1)
- NKAIN1 (sodium/potassium transporting ATPase interacting 1)
- FAM181B (family with sequence similarity 181 member B)
- ZNF219 (zinc finger protein 219)
- ABCG1 (ATP binding cassette subfamily G member 1)
- NUAK1 (NUAK family kinase 1)
- DUSP6 (dual specificity phosphatase 6)
- BABAM1 (BRISC and BRCA1 A complex member 1)
- TCF21 (transcription factor 21)
- SLC25A1 (solute carrier family 25 member 1)
- MFNG (MFNG O-fucosylpeptide 3-beta-N-acetylglucosaminyltransferase)
- KCNK6 (potassium two pore domain channel subfamily K member 6)
- ATP6V0D2 (ATPase H+ transporting V0 subunit d2)
- FABP1 (fatty acid binding protein 1)
- CAND2 (cullin associated and neddylation dissociated 2 (putative))
- OLR1 (oxidized low density lipoprotein receptor 1)
- HTR2C (5-hydroxytryptamine receptor 2C)
- NALF2 (NALCN channel auxiliary factor 2)
- SDC3 (syndecan 3)
- DACT3 (dishevelled binding antagonist of beta catenin 3)
- LTC4S (leukotriene C4 synthase)
- PCDHA11 (protocadherin alpha 11)
- SLC9A2 (solute carrier family 9 member A2)
- TLR5 (toll like receptor 5)
- TRH (thyrotropin releasing hormone)
- SHISA2 (shisa family member 2)
- ITGAX (integrin subunit alpha X)
- SLC12A5 (solute carrier family 12 member 5)
- THBS3 (thrombospondin 3)
- RTN4RL1 (reticulon 4 receptor like 1)
- ST8SIA2 (ST8 alpha-N-acetyl-neuraminide alpha-2,8-sialyltransferase 2)
- ACTB (actin beta)
- CPNE5 (copine 5)
- GMPR (guanosine monophosphate reductase)
- LRRC14 (leucine rich repeat containing 14)
- TECR (trans-2,3-enoyl-CoA reductase)
- CCN4 (cellular communication network factor 4)
- STRN4 (striatin 4)
- PPARG (peroxisome proliferator activated receptor gamma)
- TCF7L2 (transcription factor 7 like 2)

Study: GSE199606
Link: https://rummageo.com/term-search?q=GSE199606
